Set: Pamidronic acid
Species: Homo sapiens
Database: Harmonizome dataset DeepCoverMOA Drug Mechanisms of Action
Link: https://pubchem.ncbi.nlm.nih.gov/compound/4674
Set type: drug perturbation
Association: gene-small molecule associations by differential expression of gene following small molecule perturbation
Measurement: protein expression by mass spectrometry

High expression (99):
KLHL23, CELSR3, TTN, CROCC2, NEMP1, ELK3, ZMYM5, AZGP1, TCHP, ZFP37, TRAPPC2, TMEM231, CKM, MAP2, ZNF544, TRPM4, PROSER1, ASAP3, ZNF354B, TMEM63A, SLC16A6, KIF26A, ZNF341, ADGRV1, DUSP5,
ZFYVE28, TFPI, PPP1R13B, BCL6, ZDHHC12, LAMP2, CNTRL, MYPOP, SERPINE1, RIC1, BLTP2, DZIP3, MRPL42, STYX, KBTBD11, ZNF136, HKDC1, CYP4F11, EXT1, ST6GALNAC4, PRAME, BBS7, TSEN15, MKS1, MAN1A2,
PRR5, ARNT, NEK2, CCDC174, PUM2, FCHSD2, MT-ND1, PRXL2A, NTAQ1, MALRD1, TMEM242, ZNF584, TBC1D2B, SEC61A2, CASTOR2, AURKAIP1, SCYL3, ALG12, TSLIG3C, PARP16, SBSN, ALKBH5, SLC26A6, VIM, ATP1A4,
DEPDC1B, ZC3H6, HOXB8, ZNF8, PSMC1, UPF3A, HNRNPC, SYPL1, MYO15A, AKAP17A, GNAZ, RNFT2, NET1, HSPBAP1, HSH2D, DDX11, HIVEP2, LRRK1, SETDB2, PALB2, HOXB9, CCDC127, CCN3, HMGN4

Low expression (100):
SRD5A3, ARHGAP22, F8A1, POLH, ZNF428, FGFBP1, JMJD4, COX16, CNBP, EIF3C, DNPH1, TTC9C, KIF1B, PARPBP, DENND5A, WNT10B, SLC61A1, ATP5PF, ENKD1, PSEN1, OSTM1, YPEL5, SUGCT, MCRIP1, TIMP3,
YAF2, PAK5, RNF170, TIMM10B, CYP1A1, TRIML2, TM7SF3, KMT2B, THEMIS2, FCHO1, COPRS, NAT9, KPTN, H2AC18, SLC27A3, INSR, FASTKD3, MFSD6, FLII, PUF60, PAIP2, YDJC, PIGW, SH3D19, CABLES2,
DBNL, GPATCH11, CRCP, GALT, PHF5A, MROH6, TRAK2, KDM6B, TFAP4, MLXIPL, ARL5A, SLC25A39, TOMM40L, ALDH1A1, BLOC1S4, RNF126, PPP1R2B, CDCA3, CPNE5, ABHD13, ARID5B, TBC1D13, ZNF324, IGF1R, SAXO6,
TGFBR1, TESK1, NBEAL1, HM13, ATXN7L3, CEP68, PET100, TIMM10, C12orf60, ACTB, TMEM263, NUCB2, CCT6B, GBA2, ADAMTS7, COL14A1, FUBP1, ALS2CL, POLL, SERAC1, TSC22D4, CNTNAP1, COL13A1, DYM, CLTA
